Organism: Homo sapiens
Source: Enrichr library LINCS L1000 Chem Pert
Set type: genes differentially expressed after treatment with a drug or compound
Resource: https://clue.io/

Up-regulated or higher (62):
- ADAR (adenosine deaminase RNA specific)
- AGPAT1 (1-acylglycerol-3-phosphate O-acyltransferase 1)
- AKAP13 (A-kinase anchoring protein 13)
- ALDH7A1 (aldehyde dehydrogenase 7 family member A1)
- ARHGEF18 (Rho/Rac guanine nucleotide exchange factor 18)
- ARMH3 (armadillo like helical domain containing 3)
- ASF1A (anti-silencing function 1A histone chaperone)
- ATP2B1 (ATPase plasma membrane Ca2+ transporting 1)
- ATP9A (ATPase phospholipid transporting 9A)
- ATXN10 (ataxin 10)
- AURKA (aurora kinase A)
- BACE2 (beta-secretase 2)
- BOP1 (BOP1 ribosomal biogenesis factor)
- C2CD2 (C2 calcium dependent domain containing 2)
- CACNB2 (calcium voltage-gated channel auxiliary subunit beta 2)
- CAPG (capping actin protein, gelsolin like)
- CASKIN2 (CASK interacting protein 2)
- CCHCR1 (coiled-coil alpha-helical rod protein 1)
- CDH3 (cadherin 3)
- CEP76 (centrosomal protein 76)
- CHEK1 (checkpoint kinase 1)
- COPS7B (COP9 signalosome subunit 7B)
- COPS8 (COP9 signalosome subunit 8)
- COPZ1 (coat protein complex I subunit zeta 1)
- CRCT1 (cysteine rich C-terminal 1)
- CREBBP (CREB binding lysine acetyltransferase)
- CTSE (cathepsin E)
- DBP (D-box binding PAR bZIP transcription factor)
- DLEC1 (DLEC1 cilia and flagella associated protein)
- DUT (deoxyuridine triphosphatase)
- DYNLT3 (dynein light chain Tctex-type 3)
- ENDOU (endonuclease, poly(U) specific)
- ENOPH1 (enolase-phosphatase 1)
- FERMT2 (FERM domain containing kindlin 2)
- FRZB (frizzled related protein)
- GAPDH (glyceraldehyde-3-phosphate dehydrogenase)
- IL17RC (interleukin 17 receptor C)
- IL1R1 (interleukin 1 receptor type 1)
- INPP1 (inositol polyphosphate-1-phosphatase)
- KBTBD2 (kelch repeat and BTB domain containing 2)
- KRIT1 (KRIT1 ankyrin repeat containing)
- LAMA2 (laminin subunit alpha 2)
- LHCGR (luteinizing hormone/choriogonadotropin receptor)
- LIN7A (lin-7 cell polarity scaffold A)
- LSR (lipolysis stimulated lipoprotein receptor)
- MAP3K7 (mitogen-activated protein kinase kinase kinase 7)
- ME2 (malic enzyme 2)
- MRPS16 (mitochondrial ribosomal protein S16)
- MTCL1 (microtubule crosslinking factor 1)
- NSUN6 (NOP2/Sun RNA methyltransferase 6)
- PCK2 (phosphoenolpyruvate carboxykinase 2, mitochondrial)
- PGRMC1 (progesterone receptor membrane component 1)
- PHKA1 (phosphorylase kinase regulatory subunit alpha 1)
- PRAMEF11 (PRAME family member 11)
- PTCD1 (pentatricopeptide repeat domain 1)
- QKI (QKI, KH domain containing RNA binding)
- RTN3 (reticulon 3)
- STK38 (serine/threonine kinase 38)
- STMN1 (stathmin 1)
- TICAM1 (TIR domain containing adaptor molecule 1)
- TM4SF1 (transmembrane 4 L six family member 1)
- ZNF768 (zinc finger protein 768)

Down-regulated or lower (37):
- ATXN7L1 (ataxin 7 like 1)
- AAK1 (AP2 associated kinase 1)
- DHRS12 (dehydrogenase/reductase 12)
- COL11A1 (collagen type XI alpha 1 chain)
- PRY (PTPN13 like Y-linked)
- DR1 (down-regulator of transcription 1)
- ARHGAP33 (Rho GTPase activating protein 33)
- STX1A (syntaxin 1A)
- FRS2 (fibroblast growth factor receptor substrate 2)
- HBB (hemoglobin subunit beta)
- CTDSP1 (CTD small phosphatase 1)
- ABHD2 (abhydrolase domain containing 2, acylglycerol lipase)
- IGFBP2 (insulin like growth factor binding protein 2)
- KAT7 (lysine acetyltransferase 7)
- COL4A3 (collagen type IV alpha 3 chain)
- GABRA4 (gamma-aminobutyric acid type A receptor subunit alpha4)
- EIF4B (eukaryotic translation initiation factor 4B)
- CLEC7A (C-type lectin domain containing 7A)
- ATP2B4 (ATPase plasma membrane Ca2+ transporting 4)
- ADRA1A (adrenoceptor alpha 1A)
- EIF5A (eukaryotic translation initiation factor 5A)
- ADGRE5 (adhesion G protein-coupled receptor E5)
- IGFBP1 (insulin like growth factor binding protein 1)
- ANKRD2 (ankyrin repeat domain 2)
- ZNF91 (zinc finger protein 91)
- ISG20L2 (interferon stimulated exonuclease gene 20 like 2)
- ARHGAP32 (Rho GTPase activating protein 32)
- DNTTIP2 (deoxynucleotidyltransferase terminal interacting protein 2)
- ELF5 (E74 like ETS transcription factor 5)
- APEH (acylaminoacyl-peptide hydrolase)
- GRIP2 (glutamate receptor interacting protein 2)
- ARID1A (AT-rich interaction domain 1A)
- ARHGAP35 (Rho GTPase activating protein 35)
- CD86 (CD86 molecule)
- IL16 (interleukin 16)
- HCG4B (HLA complex group 4B)
- PDIA6 (protein disulfide isomerase family A member 6)

Gene list: CPC019 A549 24H-BRD-K32101742-10.0
